Cloxacillin (sodium)_Panc 03.27
Homo sapiens, Harmonizome dataset Tahoe Therapeutics Tahoe 100M Perturbation Atlas

Cloxacillin (sodium) perturbation in Panc 03.27 cell line (Tahoe Therapeutics)

Set type: drug perturbation
Association: gene-drug perturbation associations by differential expression of gene following drug perturbation
Measurement: gene expression by RNA-seq

Increased expression (100):
FNDC3B EZR AGAP1 CD55 ESYT2 RPS6 NDRG1 HSP90AB1 ERO1A VEGFA YWHAZ LMO7 AHNAK SQSTM1 CANX MBOAT2 TXNIP PABPC1 FMNL2 BACE2 PTMA P4HA1 DSPP KDM2A BRD2
MAP4K4 KDM5B MACF1 ELF3 PLEKHA5 TMSB4X TANC2 CTNNB1 PTK2 ZSWIM6 PLOD2 ATF3 NAMPT NEDD9 MYO5B IGF2BP2 LPP JARID2 NAV2 EEF1A1 POLR2A ARHGEF3 RIMKLB GPRC5A PCBP2
OXSR1 MYH9 LAMB3 APLP2 RNF213 AKT3 SDC4 FN1 CD47 SPATS2L FOXO3 H1-0 TNIP1 IGFBP3 TPM4 PLAUR CDYL GULP1 RICTOR RAB6A NPM1 PKM OGA BTBD9 GBE1
EIF4A2 SET SMAD3 JMJD1C XPO1 KIAA1671 RBM39 YAP1 BBX RPS12 TPM3 DDX60 FOS MYO6 AKAP13 AFDN H2AC6 THSD4 TTC3 HNRNPU ITGA6 CCNL1 TMF1 PPP1R15A SKAP2

Decreased expression (100):
- GAPDH (glyceraldehyde-3-phosphate dehydrogenase)
- LAMA4 (laminin subunit alpha 4)
- DCBLD2 (discoidin, CUB and LCCL domain containing 2)
- MUC4 (mucin 4, cell surface associated)
- VCL (vinculin)
- SMURF2 (SMAD specific E3 ubiquitin protein ligase 2)
- SMC4 (structural maintenance of chromosomes 4)
- B4GALT5 (beta-1,4-galactosyltransferase 5)
- DIAPH3 (diaphanous related formin 3)
- PDLIM5 (PDZ and LIM domain 5)
- RASAL2 (RAS protein activator like 2)
- PHLDB2 (pleckstrin homology like domain family B member 2)
- NEDD4L (NEDD4 like E3 ubiquitin protein ligase)
- WWC1 (WW and C2 domain containing 1)
- TMSB10 (thymosin beta 10)
- EPS8 (EGFR pathway substrate 8, signaling adaptor)
- TNFRSF21 (TNF receptor superfamily member 21)
- NCEH1 (neutral cholesterol ester hydrolase 1)
- OSMR (oncostatin M receptor)
- EGFR (epidermal growth factor receptor)
- TOP2A (DNA topoisomerase II alpha)
- ARHGAP29 (Rho GTPase activating protein 29)
- ECT2 (epithelial cell transforming 2)
- SLC20A2 (solute carrier family 20 member 2)
- ADGRG6 (adhesion G protein-coupled receptor G6)
- DLC1 (DLC1 Rho GTPase activating protein)
- ETS1 (ETS proto-oncogene 1, transcription factor)
- THBS1 (thrombospondin 1)
- EGR1 (early growth response 1)
- MYOF (myoferlin)
- CAV1 (caveolin 1)
- BCL2L1 (BCL2 like 1)
- BCAR3 (BCAR3 adaptor protein, NSP family member)
- MKI67 (marker of proliferation Ki-67)
- RAD21 (RAD21 cohesin complex component)
- KRT18 (keratin 18)
- ANLN (anillin, actin binding protein)
- ARL6IP1 (ARL6 interacting reticulophagy regulator 1)
- TM4SF1 (transmembrane 4 L six family member 1)
- MT2A (metallothionein 2A)
- LDHA (lactate dehydrogenase A)
- PCLO (piccolo presynaptic cytomatrix protein)
- MUC16 (mucin 16, cell surface associated)
- MELTF (melanotransferrin)
- ZBTB20 (zinc finger and BTB domain containing 20)
- RBMS2 (RNA binding motif single stranded interacting protein 2)
- ANKRD33B (ankyrin repeat domain 33B)
- PLAT (plasminogen activator, tissue type)
- RPS24 (ribosomal protein S24)
- C6orf132 (chromosome 6 open reading frame 132)
- INHBA (inhibin subunit beta A)
- OSBPL3 (oxysterol binding protein like 3)
- ANXA3 (annexin A3)
- S100A6 (S100 calcium binding protein A6)
- TGFB2 (transforming growth factor beta 2)
- HS3ST1 (heparan sulfate-glucosamine 3-sulfotransferase 1)
- CENPF (centromere protein F)
- ENC1 (ectodermal-neural cortex 1)
- HMGA1 (high mobility group AT-hook 1)
- SPIDR (scaffold protein involved in DNA repair)
- ASPM (assembly factor for spindle microtubules)
- SHROOM3 (shroom family member 3)
- ACTN4 (actinin alpha 4)
- TMEM123 (transmembrane protein 123)
- IFITM1 (interferon induced transmembrane protein 1)
- H3-3B (H3.3 histone B)
- ANXA2 (annexin A2)
- SLC38A2 (solute carrier family 38 member 2)
- MAL2 (mal, T cell differentiation protein 2)
- MIS18BP1 (MIS18 binding protein 1)
- MAML2 (mastermind like transcriptional coactivator 2)
- IL1RAP (interleukin 1 receptor accessory protein)
- ADAMTS12 (ADAM metallopeptidase with thrombospondin type 1 motif 12)
- INTS6 (integrator complex subunit 6)
- PIK3C2A (phosphatidylinositol-4-phosphate 3-kinase catalytic subunit type 2 alpha)
- SENP5 (SUMO specific peptidase 5)
- LY6E (lymphocyte antigen 6 family member E)
- ASAP1 (ArfGAP with SH3 domain, ankyrin repeat and PH domain 1)
- UBASH3B (ubiquitin associated and SH3 domain containing B)
- FRMD6 (FERM domain containing 6)
- CDK6 (cyclin dependent kinase 6)
- ALCAM (activated leukocyte cell adhesion molecule)
- HLA-B (major histocompatibility complex, class I, B)
- NFIB (nuclear factor I B)
- RHEB (Ras homolog, mTORC1 binding)
- IFI27 (interferon alpha inducible protein 27)
- STARD13 (StAR related lipid transfer domain containing 13)
- NF1 (neurofibromin 1)
- SON (SON DNA and RNA binding protein)
- PRRG1 (proline rich and Gla domain 1)
- TACSTD2 (tumor associated calcium signal transducer 2)
- SCLT1 (sodium channel and clathrin linker 1)
- HLA-C (major histocompatibility complex, class I, C)
- ANKRD1 (ankyrin repeat domain 1)
- GRHL2 (grainyhead like transcription factor 2)
- PITPNB (phosphatidylinositol transfer protein beta)
- METTL15 (methyltransferase 15, mitochondrial 12S rRNA N4-cytidine)
- BRAF (B-Raf proto-oncogene, serine/threonine kinase)
- TUBB (tubulin beta class I)
- NUCKS1 (nuclear casein kinase and cyclin dependent kinase substrate 1)
